Gene list: BRD-A50737080_-666_A375_6.0_h_10.0_um
Species: Homo sapiens
Database: Harmonizome dataset LINCS L1000 CMAP Signatures of Differentially Expressed Genes for Small Molecules
Set type: small molecule perturbation
Association: gene-small molecule associations by differential expression of gene following small molecule perturbation
Measurement: gene expression by L1000 assay

Increased expression (122):
1060P11.3 AARS1 ACBD3 ADM ALCAM AQP1 ARHGEF2 ASNS ASS1 ATF3 ATF4 ATP2B1 ATP8B1 BCL6 BMP6 BTG1 BTG2 CBS CD55 CDKN1A CEBPB CEBPG CEMIP CFB CHAC1
CHI3L1 CHIC2 CLU COBL CST3 CTH CXCL8 DBT DDIT3 DDIT4 DHRS2 EGR1 EIF5A ENPP1 EPRS1 ETS1 F3 FAM107A FHL2 FOLR1 FOSB FRY FYN GADD45A GADD45B
GARS1 GDF15 GFOD1 GFPT1 GLRX H2BC8 HMOX1 HNRNPH1 IARS1 IL6 INHBE ITM2A KDELR3 KLF4 KRT23 LRRFIP1 MAP1LC3B MAP7 MAPT MARS1 MGP MICAL2 MMP1 MMP7 MT1F
MT1M MYC NFIL3 NUPR1 PCK2 PDE4C PDGFA PDZK1IP1 PHGDH PMAIP1 PROM1 PSAT1 PTGS2 PYCR1 RHOBTB3 RPL37A RPL38 SAT1 SEL1L3 SERPINA3 SHMT2 SLC1A1 SLC1A4 SLC27A2 SLC2A10
SLC38A1 SLC39A14 SLC7A11 SNHG32 SQSTM1 STC2 STXBP2 TFF3 TNFAIP6 TNFRSF11B TRIB3 TSC22D1 TSPAN8 TXNIP TXNL4B TXNRD1 UGT2B28 WARS1 XBP1 XPOT ZNF160 ZNF721

Decreased expression (42):
B3GNT1, CA12, CAMK2N1, CAST, CCL5, CCNF, CD24, CNN3, COL4A5, COL4A6, DNTTIP2, DUSP4, EXOSC4, FBLN1, FHOD3, GBP1, GLO1, GPM6B, GRWD1, GSPT2, HPGD, KCNMA1, LY6E, MARCKS, MDK,
MLEC, MXRA7, NETO2, NID1, NME4, NRIP1, PDE4B, PEG10, PLCB3, PPP1R3C, PRKCA, RCAN2, RNF144A, SDC1, SLC6A8, SYNM, TMEM255A
